Set: Doxycycline (monohydrate)_SW 1271
Species: Homo sapiens
Database: Harmonizome dataset Tahoe Therapeutics Tahoe 100M Perturbation Atlas
Description: Doxycycline (monohydrate) perturbation in SW 1271 cell line (Tahoe Therapeutics)
Set type: drug perturbation
Association: gene-drug perturbation associations by differential expression of gene following drug perturbation
Measurement: gene expression by RNA-seq

Increased expression (100):
- FNDC3B (fibronectin type III domain containing 3B)
- WAC (WW domain containing adaptor with coiled-coil)
- ERO1A (endoplasmic reticulum oxidoreductase 1 alpha)
- HNRNPU (heterogeneous nuclear ribonucleoprotein U)
- FXR1 (FMR1 autosomal homolog 1)
- PARD3 (par-3 family cell polarity regulator)
- ANXA2 (annexin A2)
- TFG (trafficking from ER to golgi regulator)
- CTNNA1 (catenin alpha 1)
- TMSB10 (thymosin beta 10)
- FTH1 (ferritin heavy chain 1)
- CRY1 (cryptochrome circadian regulator 1)
- IGFBP3 (insulin like growth factor binding protein 3)
- HSPA5 (heat shock protein family A (Hsp70) member 5)
- RNF145 (ring finger protein 145)
- SPAG9 (sperm associated antigen 9)
- CAPRIN2 (caprin family member 2)
- DYRK1A (dual specificity tyrosine phosphorylation regulated kinase 1A)
- RHEB (Ras homolog, mTORC1 binding)
- FMNL2 (formin like 2)
- TBL1XR1 (TBL1X/Y related 1)
- USP3 (ubiquitin specific peptidase 3)
- MKLN1 (muskelin 1)
- ADAM17 (ADAM metallopeptidase domain 17)
- CTNNB1 (catenin beta 1)
- TSC22D2 (TSC22 domain family member 2)
- CUL5 (cullin 5)
- SDC4 (syndecan 4)
- DHX15 (DEAH-box helicase 15)
- COG5 (component of oligomeric golgi complex 5)
- ZNF292 (zinc finger protein 292)
- PMEPA1 (prostate transmembrane protein, androgen induced 1)
- MAP3K2 (mitogen-activated protein kinase kinase kinase 2)
- VIM (vimentin)
- ZFAND3 (zinc finger AN1-type containing 3)
- HBP1 (HMG-box transcription factor 1)
- GPR107 (G protein-coupled receptor 107)
- ITPRID2 (ITPR interacting domain containing 2)
- UBE2E2 (ubiquitin conjugating enzyme E2 E2)
- RNF111 (ring finger protein 111)
- PLOD2 (procollagen-lysine,2-oxoglutarate 5-dioxygenase 2)
- MORF4L1 (mortality factor 4 like 1)
- SMURF1 (SMAD specific E3 ubiquitin protein ligase 1)
- UBE2Q2 (ubiquitin conjugating enzyme E2 Q2)
- CTDSPL2 (CTD small phosphatase like 2)
- HILPDA (hypoxia inducible lipid droplet associated)
- FIP1L1 (factor interacting with PAPOLA and CPSF1)
- LPP (LIM domain containing preferred translocation partner in lipoma)
- KDM6A (lysine demethylase 6A)
- NAMPT (nicotinamide phosphoribosyltransferase)
- RAB3GAP1 (RAB3 GTPase activating protein catalytic subunit 1)
- IER3 (immediate early response 3)
- SPOCK1 (SPARC (osteonectin), cwcv and kazal like domains proteoglycan 1)
- LRRFIP1 (LRR binding FLII interacting protein 1)
- MARCHF7 (membrane associated ring-CH-type finger 7)
- XPO1 (exportin 1)
- AGFG1 (ArfGAP with FG repeats 1)
- SKIL (SKI like proto-oncogene)
- ARRDC3 (arrestin domain containing 3)
- GPBP1 (GC-rich promoter binding protein 1)
- PALM2AKAP2 (PALM2 and AKAP2 fusion)
- PDCD10 (programmed cell death 10)
- HSP90AB1 (heat shock protein 90 alpha family class B member 1)
- IFRD1 (interferon related developmental regulator 1)
- AKT3 (AKT serine/threonine kinase 3)
- SYNCRIP (synaptotagmin binding cytoplasmic RNA interacting protein)
- MAP1B (microtubule associated protein 1B)
- TRA2A (transformer 2 alpha homolog)
- PDS5B (PDS5 cohesin associated factor B)
- RAD23B (RAD23 nucleotide excision repair protein B)
- RBM39 (RNA binding motif protein 39)
- NUP58 (nucleoporin 58)
- YWHAE (tyrosine 3-monooxygenase/tryptophan 5-monooxygenase activation protein epsilon)
- TTK (TTK protein kinase)
- EEF2 (eukaryotic translation elongation factor 2)
- ECT2 (epithelial cell transforming 2)
- BHLHE40 (basic helix-loop-helix family member e40)
- EIF3E (eukaryotic translation initiation factor 3 subunit E)
- MMAB (metabolism of cobalamin associated B)
- GSK3B (glycogen synthase kinase 3 beta)
- OLA1 (Obg like ATPase 1)
- FUBP1 (far upstream element binding protein 1)
- HMGA2 (high mobility group AT-hook 2)
- WDR43 (WD repeat domain 43)
- ASXL1 (ASXL transcriptional regulator 1)
- NR3C1 (nuclear receptor subfamily 3 group C member 1)
- GIGYF2 (GRB10 interacting GYF protein 2)
- G3BP2 (G3BP stress granule assembly factor 2)
- PRRC1 (proline rich coiled-coil 1)
- SLC25A26 (solute carrier family 25 member 26)
- PATL1 (PAT1 homolog 1, processing body mRNA decay factor)
- BIRC2 (baculoviral IAP repeat containing 2)
- NUP54 (nucleoporin 54)
- PHLDA1 (pleckstrin homology like domain family A member 1)
- SLC25A36 (solute carrier family 25 member 36)
- SEC24A (SEC24 homolog A, COPII component)
- SEMA4B (semaphorin 4B)
- PDPK1 (3-phosphoinositide dependent protein kinase 1)
- CORO1C (coronin 1C)
- PKM (pyruvate kinase M1/2)

Decreased expression (100):
- GAPDH (glyceraldehyde-3-phosphate dehydrogenase)
- SMYD3 (SET and MYND domain containing 3)
- PABPC1 (poly(A) binding protein cytoplasmic 1)
- GOLGA4 (golgin A4)
- YBX3 (Y-box binding protein 3)
- ATM (ATM serine/threonine kinase)
- TPX2 (TPX2 microtubule nucleation factor)
- CD44 (CD44 molecule (IN blood group))
- TOP2A (DNA topoisomerase II alpha)
- CRIM1 (cysteine rich transmembrane BMP regulator 1)
- CPNE1 (copine 1)
- CENPF (centromere protein F)
- UACA (uveal autoantigen with coiled-coil domains and ankyrin repeats)
- MACF1 (microtubule actin crosslinking factor 1)
- ANKRD28 (ankyrin repeat domain 28)
- TAF1D (TATA-box binding protein associated factor, RNA polymerase I subunit D)
- ANKRD12 (ankyrin repeat domain 12)
- AKAP9 (A-kinase anchoring protein 9)
- MRE11 (MRE11 double strand break repair nuclease)
- PHF20 (PHD finger protein 20)
- GOLGB1 (golgin B1)
- NUCKS1 (nuclear casein kinase and cyclin dependent kinase substrate 1)
- NF1 (neurofibromin 1)
- LOC112694756 (uncharaterized LOC112694756)
- FNIP1 (folliculin interacting protein 1)
- CKAP5 (cytoskeleton associated protein 5)
- IMMP2L (inner mitochondrial membrane peptidase subunit 2)
- PDE4D (phosphodiesterase 4D)
- RRBP1 (ribosome binding protein 1)
- PPP6R3 (protein phosphatase 6 regulatory subunit 3)
- FBXL7 (F-box and leucine rich repeat protein 7)
- HNRNPA2B1 (heterogeneous nuclear ribonucleoprotein A2/B1)
- TPR (translocated promoter region, nuclear basket protein)
- WNK1 (WNK lysine deficient protein kinase 1)
- CEP57 (centrosomal protein 57)
- ANO6 (anoctamin 6)
- NIPBL (NIPBL cohesin loading factor)
- RB1CC1 (RB1 inducible coiled-coil 1)
- ASPM (assembly factor for spindle microtubules)
- CALM1 (calmodulin 1)
- ERBIN (erbb2 interacting protein)
- PITPNC1 (phosphatidylinositol transfer protein cytoplasmic 1)
- CENPE (centromere protein E)
- N4BP2L2 (NEDD4 binding protein 2 like 2)
- CKAP2 (cytoskeleton associated protein 2)
- NCEH1 (neutral cholesterol ester hydrolase 1)
- OSMR (oncostatin M receptor)
- OSBPL6 (oxysterol binding protein like 6)
- BOD1L1 (biorientation of chromosomes in cell division 1 like 1)
- SNX14 (sorting nexin 14)
- DEK (DEK proto-oncogene)
- SMC4 (structural maintenance of chromosomes 4)
- ANLN (anillin, actin binding protein)
- COPB1 (coat protein complex I subunit beta 1)
- SAMD4A (sterile alpha motif domain containing 4A)
- NBEAL1 (neurobeachin like 1)
- NFE2L2 (NFE2 like bZIP transcription factor 2)
- TAS2R14 (taste 2 receptor member 14)
- TMEM245 (transmembrane protein 245)
- DST (dystonin)
- RPL36 (ribosomal protein L36)
- CDCP1 (CUB domain containing protein 1)
- AURKA (aurora kinase A)
- CHD1 (chromodomain helicase DNA binding protein 1)
- BCAS3 (BCAS3 microtubule associated cell migration factor)
- ATP2A2 (ATPase sarcoplasmic/endoplasmic reticulum Ca2+ transporting 2)
- NEDD4 (NEDD4 E3 ubiquitin protein ligase)
- VDAC1 (voltage dependent anion channel 1)
- CEP350 (centrosomal protein 350)
- KIF4A (kinesin family member 4A)
- STAU1 (staufen double-stranded RNA binding protein 1)
- SLC38A2 (solute carrier family 38 member 2)
- AK1 (adenylate kinase 1)
- ITPR2 (inositol 1,4,5-trisphosphate receptor type 2)
- RPL26 (ribosomal protein L26)
- EFL1 (elongation factor like GTPase 1)
- ITGA2 (integrin subunit alpha 2)
- MBNL1 (muscleblind like splicing regulator 1)
- DOCK4 (dedicator of cytokinesis 4)
- CENPP (centromere protein P)
- MON2 (MON2 regulator of endosome-to-Golgi trafficking)
- ERC1 (ELKS/RAB6-interacting/CAST family member 1)
- MAP3K14 (mitogen-activated protein kinase kinase kinase 14)
- TM9SF2 (transmembrane 9 superfamily member 2)
- RPL38 (ribosomal protein L38)
- SQSTM1 (sequestosome 1)
- METTL15 (methyltransferase 15, mitochondrial 12S rRNA N4-cytidine)
- ERRFI1 (ERBB receptor feedback inhibitor 1)
- DYNC1H1 (dynein cytoplasmic 1 heavy chain 1)
- AKAP10 (A-kinase anchoring protein 10)
- ANKIB1 (ankyrin repeat and IBR domain containing 1)
- AP2B1 (adaptor related protein complex 2 subunit beta 1)
- SRSF11 (serine and arginine rich splicing factor 11)
- KIF20B (kinesin family member 20B)
- CTNNAL1 (catenin alpha like 1)
- INVS (inversin)
- KIF2A (kinesin family member 2A)
- GBE1 (1,4-alpha-glucan branching enzyme 1)
- BAZ1B (bromodomain adjacent to zinc finger domain 1B)
- TMEM167A (transmembrane protein 167A)
